Tubocurarine
Homo sapiens, Enrichr library LINCS L1000 Chem Pert Consensus Sigs

Set type: genes differentially expressed after treatment with a drug or compound
Resource: https://maayanlab.cloud/sigcom-lincs/#/Download

Up-regulated or higher (247):
ACP5, ACSM3, ACTR3, AGT, AHNAK2, AIDA, AK1, ALB, ALDH1A2, AMIGO2, ANPEP, ANXA1, APOBEC3G, ARHGEF3, ARMC8, ARMCX1, ASRGL1, ATP11B, BAG2, BAZ1A, BBOX1, BCHE, BEX4, CALML3, CAPZA2,
CASP3, CCNA2, CD1E, CD200, CD38, CD53, CD55, CD69, CDC20, CEACAM1, CEP170, CFI, CHERP, CHFR, CHST2, CITED2, CLCA2, CLCA4, CLDN10, CLIC2, CLIC3, CLIC5, CLTB, CNN3, CNOT4,
COG2, COMMD8, CPB1, CPOX, CRCT1, CRYAB, CSF2RB, CTSV, CTSZ, CXCL12, CXCR4, CYP2E1, CYTIP, DCT, DEFB1, DEPTOR, DOCK10, DPP4, DPYD, DSC3, DSG3, DUSP5, EFEMP1, EFHD1, ENPP2,
ESR1, F2RL1, FABP4, FABP5, FAM3C, FBXL5, FCER1A, FHOD3, FLG, FRMD4B, FXYD3, FZD6, GATA6, GIMAP6, GLS, GMNN, GMPR, GUCY1A1, GUCY1B1, GYG1, HDGFL3, HERC5, HERC6, HOXB2, HS3ST1,
HSF2, HSPA2, ID4, IFI16, IFI27, IFI44, IFIT1, IFIT3, IFIT5, IRF2, ITFG1, ITGA4, JUND, KLK10, KLK11, KLK5, KLK6, KLK7, KLK8, KRT14, KRT15, KRT16, KRT23, KRT6A, KRT6B,
LAMP3, LAPTM4B, LBH, LEPR, LMNB1, LRIF1, LTF, LXN, LY6D, LY6E, LY96, MALL, MAN2A1, MAP3K1, MCOLN1, MCTP1, MCUB, MGAT2, MICU2, MPZL2, MRPL15, MSL2, MTERF3, MX1, NDN,
NEK7, NID1, NMU, NNMT, NOX4, NSG1, OPN3, OSBPL11, OSBPL3, OXTR, P2RX5, PALMD, PDCD4, PDLIM3, PDLIM5, PDZK1IP1, PERP, PFKFB2, PI3, PLAAT4, PLAC8, PLK2, PODXL, PPP2R3A, PRKAR2B,
PROM1, PSMD6, PSTPIP2, PTGIS, PTS, RAB38, RBP1, RESF1, RGS4, RHCG, RHOBTB1, RIMS3, RNF144A, RSAD2, RTP4, RUFY3, S100A2, S100A7, S100A9, SACS, SAMSN1, SCEL, SCGB1D2, SCGB2A1, SELENOT,
SERPINB3, SERPINB4, SERPINB9, SLC26A2, SLC3A1, SLC47A1, SLPI, SMAD4, SOSTDC1, SOX17, SPINK5, SPON1, SPRR1A, SPRR1B, SPRR2B, SPRR3, SPTLC1, SRC, SST, ST3GAL6, ST6GAL1, STMN1, SUB1, TBC1D9, TFPI2,
TIMM8B, TLE4, TM4SF1, TMOD1, TNFRSF21, TNFSF10, TPD52L1, TPPP3, TRIB2, TRIM22, TXNDC9, UBE2A, VIM, WT1, ZBED2, ZEB1, ZEB2, ZNF185, ZNF217, ZNF329, ZNF586, ZSCAN18

Down-regulated or lower (246):
ABCC3, ABHD4, ACAN, ACOT9, ADGRG2, ADIRF, AGR2, AKR1A1, AKR1C1, AKR1C2, AKR7A2, AMPD3, APOLD1, ARF3, ARHGEF40, ARRB2, ASNS, ASS1, ATF3, ATF4, ATP1A2, ATP6AP1, BASP1, BAX, BCAP31,
BCAS1, BEX3, BIRC3, BLNK, BMP2, CACNA1D, CAMKK2, CAMP, CAST, CCL20, CCL5, CCN2, CCNB1IP1, CCND2, CD19, CD34, CD79A, CD99, CDK6, CEACAM6, CES1, CHAC1, CHMP4A, CHN1, CIAO3,
CLIP2, COL11A1, COL16A1, COL2A1, COL9A2, COL9A3, COMT, CPE, CRABP1, CRELD2, CRISPLD2, CSRP2, CTDSPL, CTNND2, CTSE, CXCL5, CXCL8, CYP1A1, CYP1B1, DDIT3, DDIT4, DDX42, DENND3, DHRS2, DLX2,
DNAJB2, DPT, DUSP6, ECM1, EEF1AKMT3, EMP2, EPS8, ERBB2, F3, FBN2, FBXO2, FGFR1, FGG, FKBP11, FOXA1, FOXC1, FOXJ3, FXR1, G6PD, GFAP, GLA, GMDS, GP1BB, GPM6A, GPM6B,
GRB7, GRK2, GSTZ1, HDHD5, HDLBP, HERPUD1, HILPDA, HMOX1, HPCAL1, HSPA1A, HSPA6, HTRA1, ICAM1, IFI30, IGF2BP3, IL17RB, IL6, IRS2, ISLR, ITM2C, KIAA0753, KLF9, KRT7, LARP1, LETMD1,
LGALS1, LGALS3, LMO3, LMO4, LOXL2, LPP, LRP4, LTB, LTBR, MAN2B1, MBOAT7, MICALL2, MMP9, MSLN, MT1E, MT1F, MT1G, MT1H, MT1HL1, MT1X, MT2A, MTMR11, NAP1L1, NAV2, NEBL,
NFATC3, NGRN, NR1H3, NR2F1, NRN1, OGA, OS9, PACSIN2, PBX1, PCSK1, PDAP1, PDE4D, PER1, PID1, PIK3IP1, PKM, PLCB3, PLD3, PLEKHB1, PLPP3, PLVAP, PLXNB2, PSD3, PSMB8, PTN,
PTPN18, PYCR1, RAB13, RASSF2, RELB, RGS16, RNF167, RPS4Y1, S100P, SAMD4A, SAT1, SCD, SCRG1, SDF2L1, SEMA3A, SHMT2, SLC12A2, SLC12A7, SLC1A3, SLC2A3, SLC38A1, SMAD3, SOBP, SOD2, SORBS3,
SORL1, SPARC, SPINK1, SPOCK2, SPRED2, SPRY2, SQSTM1, SREBF1, STAB1, STK10, STXBP2, SULT1A1, SULT1A2, SYBU, SYNM, TBX3, TBXA2R, TENT5A, TESC, TGFBI, THBS4, TIMP3, TKT, TM9SF3, TMT1A,
TNFRSF10B, TNFSF13, TNIP1, TNS3, TPSAB1, TPSB2, TRAF3IP2, TRIB3, TRIM2, TRPM4, TSC22D3, TSPAN13, TUBB2B, UGDH, UTP14A, VAMP1, VEGFA, WIPI1, ZBTB16, ZMIZ1, ZNF423
